Organism: Homo sapiens
Source: Enrichr library HDSigDB Human 2021
Set type: gene signatures collected for Huntington's disease research
Resource: https://www.hdinhd.org/

Genes (496):
ABLIM2, ACACB, ACE, ACOT1, ACOT2, ACTN1, ACTN2, ACVR1C, ACVRL1, ACY1, ADAMTSL5, ADARB1, ADCY8, AGO4, AGTR1, AKAIN1, AMZ1, ANGPTL4, ANK1, ANKRD29, ANKRD34C, ANO3, ARC, ARG2, ARHGAP10,
ARHGAP27, ARHGAP33, ARHGDIB, ARHGEF15, ARID3B, ARL4D, ARMH4, ARSJ, ASB11, ASB2, ASPHD2, ATP10A, B3GNT2, BBS9, BCAT1, BCR, BHLHE40, BTBD3, C1QTNF12, C2CD2L, CA11, CABCOCO1, CADPS, CALB2, CALCOCO1,
CAMK2D, CAMK2N2, CARTPT, CASS4, CAV2, CBLN4, CBR3, CCDC136, CCDC141, CCDC88C, CCN1, CCNE1, CCNG1, CCNO, CD83, CDH12, CDH8, CDH9, CDK14, CDKN1A, CEP128, CHDH, CHRM4, CIART, CISH,
CLMP, CLSPN, CNR1, CNST, CNTNAP3, CNTNAP3B, CNTNAP3C, COCH, COL11A2, COL17A1, COL4A3, CPNE5, CPNE7, CRACD, CRH, CROCC, CRTAC1, CSGALNACT1, CTHRC1, CTXN3, CYP1B1, CYP2A13, CYP2A6, CYP2A7, DBP,
DCC, DCN, DDIT4L, DDO, DDX11, DDX11L8, DDX12P, DGAT2, DIPK2A, DISP3, DKK2, DLEU7, DMKN, DNAH1, DNER, DPP10, DPYD, DUSP1, DUSP4, EBF2, EDIL3, EFCC1, EFR3A, EGFL8, EGR2,
EGR4, EHBP1L1, ELAVL2, ELAVL4, ELFN1, EPB41, EPHA10, EPHA3, EPHA5, EPOR, EPS8, ERBB4, ERF, ESR1, ETNPPL, EVC2, EXPH5, FAM107A, FAM181A, FAM222A, FAM228A, FAM241A, FAM78A, FANCB, FARP1,
FAS, FBLN5, FBXL16, FBXL21P, FBXO32, FBXO34, FFAR3, FGD4, FGF10, FGF12, FLNA, FLT3, FOXO1, FOXP1, FRMPD1, FSBP, FXYD2, FYB2, GABRA1, GABRD, GABRG1, GCNT2, GGACT, GJB6, GLRA3,
GLYCTK, GMPR, GNAI1, GNB5, GNG4, GPNMB, GPR155, GPR22, GPR42, GPRIN3, GPX6, GRB7, HAPLN1, HCN1, HCRTR2, HDAC9, HIF3A, HIPK4, HLA-DMA, HLA-DMB, HMCN2, HOMER2, HPCA, HRH3, HS3ST1,
HSPA1A, HSPA1B, HSPA5, HTR2A, HTR7, IFIT1, IFIT1B, IGF1, IGSF3, IGSF9, IKZF3, IL17RC, IL2RB, ILDR2, INF2, ISYNA1, ITGA11, ITGA5, ITGA9, ITPK1, JAG1, JCAD, JDP2, JUNB, KCNA4,
KCNAB1, KCNAB3, KCNB2, KCND3, KCNH4, KCNIP1, KCNIP2, KCNIP4, KCNJ2, KCNJ3, KCNK2, KCNMB2, KCNN2, KCNS3, KCNT1, KCTD17, KIF17, KLC3, KLF16, KLHDC7A, KLHDC8A, KLHL1, KLHL14, KRT10, KRT12,
KRT26, KRT9, LANCL3, LHFPL6, LIFR, LIN7A, LINGO3, LIPA, LMO2, LPL, LRATD2, LRCH4, LURAP1L, LUZP2, LZTS3, MAGI1, MAP3K6, MARCHF1, MCTP2, MEGF11, MEGF9, MELK, MERTK, MINAR1, MREG,
MTCL1, MUC3A, MUC3B, MXD1, MYO3B, MYOM3, NAB2, NAPEPLD, NAT8, NAT8B, NDST3, NECAB2, NECTIN1, NEFH, NEFL, NEK2, NELL1, NGEF, NGF, NHSL1, NKRF, NLK, NMBR, NMNAT3, NOG,
NOSTRIN, NPAS4, NR1D1, NR4A1, NRIP3, NRP2, NRXN1, NTNG1, NUCB2, NUDT12, NXPH1, OACYLP, ODF4, OGN, ONECUT2, OTOF, OXGR1, OXR1, OXTR, PALMD, PAQR8, PARD6B, PCDH19, PCDH20, PCDH8,
PER1, PHACTR2, PHEX, PHYH, PID1, PIP5K1B, PKIB, PKP2, PLA2G7, PLCB4, PLCD4, PLCH1, PLCXD1, PLCXD2, PLD5, PLIN4, PMEPA1, PNOC, PNP, POU3F1, PPARGC1B, PPFIA2, PPFIBP1, PPM1E, PPM1L,
PPP1CA, PPP4R4, PRIMA1, PRKAR2A, PRKG2, PRR13, PRRT4, PTCH2, PTGDS, PTPN5, PTPRG, PWWP2B, QRFPR, RAD51C, RALYL, RAMP3, RAP1GAP, RARG, RASD1, RASGEF1B, RASGRF2, RBM38, RCN1, RELN, RFX2,
RGS11, RHOU, RIC8B, RIN3, RNF182, RPE65, RPS12, RPS6KA4, RREB1, RXFP3, RYR1, RYR2, RYR3, SAMD3, SAP25, SDF2L1, SEC14L1, SEC14L3, SEMA3F, SERPINB1, SERPINI1, SERTM1, SEZ6, SEZ6L, SH2D5,
SHB, SHISA2, SHISAL1, SIPA1L2, SIX4, SLC26A5, SLC38A5, SLC38A8, SLC6A13, SLC6A6, SLC8A1, SLC9A2, SLC9A9, SLCO2A1, SLIT1, SLIT2, SMIM3, SMIM35, SMPD3, SORCS2, SOX17, SPATA2L, SPHKAP, SPINT1, SPMAP2,
SPP1, SPRY2, SPTSSB, ST8SIA1, ST8SIA2, ST8SIA3, STARD10, STARD8, STEAP2, STRN, STXBP6, SULT1A1, SULT1A2, SULT1A3, SULT1A4, SYNJ2, SYT6, TAFA2, TAGLN, TANC1, TBC1D1, TBC1D8, TCERG1L, TCIM, TDRP,
TESC, TGFA, TGFBR3L, THBS3, TMEM108, TMEM132C, TMEM196, TMEM200A, TMEM200B, TMEM200C, TMEM252, TMEM65, TMPRSS9, TOX2, TPD52L1, TPST1, TRAIP, TRIM11, TRIM66, TRPC4, TSC22D3, TSHZ2, TTC34, TUNAR, UBASH3B,
UNC5D, USP28, UTP14A, UTP14C, VAMP1, VRK1, VSNL1, VWA7, VWC2, WNT5A, XRRA1, ZBTB16, ZBTB7C, ZBTB8A, ZFYVE28, ZNF354A, ZNF354B, ZNF385B, ZNF423, ZNF467, ZNF536

Gene list: Differentially Expressed Genes In Striatum Of Foxp1 KO Vs WT Mice GSE62718
Study: GSE62718
